# BRD-K97701319_1602-1352_HT29_6.0_h_10.0_um

Organism: Homo sapiens
Source: Harmonizome dataset LINCS L1000 CMAP Signatures of Differentially Expressed Genes for Small Molecules
Set type: small molecule perturbation
Association: gene-small molecule associations by differential expression of gene following small molecule perturbation
Measurement: gene expression by L1000 assay

Increased expression (10):
- 1060P11.3
- AUTS2 (activator of transcription and developmental regulator AUTS2)
- CAP2 (cyclase associated actin cytoskeleton regulatory protein 2)
- CHN1 (chimerin 1)
- COL11A1 (collagen type XI alpha 1 chain)
- MMP9 (matrix metallopeptidase 9)
- MT1F (metallothionein 1F)
- SCUBE2 (signal peptide, CUB domain and EGF like domain containing 2)
- TPD52L1 (TPD52 like 1)
- TXNIP (thioredoxin interacting protein)

Decreased expression (8):
MAGED1, SPINT2, NSDHL, UBE2S, TSC22D1, G6PD, TSPAN8, CD24
